CPC010 PC3 6H-BRD-K05331696-10.0
Homo sapiens, Enrichr library LINCS L1000 Chem Pert

Set type: genes differentially expressed after treatment with a drug or compound
Resource: https://clue.io/

Up-regulated or higher (32):
- CEP97 (centrosomal protein 97)
- HSPH1 (heat shock protein family H (Hsp110) member 1)
- AMZ2 (archaelysin family metallopeptidase 2)
- EPS8L1 (EPS8 signaling adaptor L1)
- CD8A (CD8 subunit alpha)
- INVS (inversin)
- CD86 (CD86 molecule)
- EIF4ENIF1 (eukaryotic translation initiation factor 4E nuclear import factor 1)
- ATP6V1E1 (ATPase H+ transporting V1 subunit E1)
- HSP90B1 (heat shock protein 90 beta family member 1)
- PAPPA2 (pappalysin 2)
- GAS2 (growth arrest specific 2)
- DICER1 (dicer 1, ribonuclease III)
- ALDOB (aldolase, fructose-bisphosphate B)
- POLD4 (DNA polymerase delta 4, accessory subunit)
- CAPZA2 (capping actin protein of muscle Z-line subunit alpha 2)
- AP1M2 (adaptor related protein complex 1 subunit mu 2)
- NR0B1 (nuclear receptor subfamily 0 group B member 1)
- DEXI (Dexi homolog)
- HEBP1 (heme binding protein 1)
- MELK (maternal embryonic leucine zipper kinase)
- BNC2 (basonuclin zinc finger protein 2)
- IGHM (immunoglobulin heavy constant mu)
- RBMX (RNA binding motif protein X-linked)
- PTK2B (protein tyrosine kinase 2 beta)
- PHGDH (phosphoglycerate dehydrogenase)
- KANSL1L (KAT8 regulatory NSL complex subunit 1 like)
- RNF34 (ring finger protein 34)
- UBE2C (ubiquitin conjugating enzyme E2 C)
- ASXL2 (ASXL transcriptional regulator 2)
- ADH5 (alcohol dehydrogenase 5 (class III), chi polypeptide)
- SMC1A (structural maintenance of chromosomes 1A)

Down-regulated or lower (31):
ADSL AMACR ANGPT2 ARHGAP33 ATN1 AURKA BHLHE40 CCDC40 CLEC7A DLEC1 DLGAP2 EIF5A EYA2 GM2A H4C4 HBB HDAC6 ID4 IL22RA1 ITCH ITPR1 KCNJ16 LSR MARS1 NOSIP
NPRL2 NRIP3 PPFIBP2 SKIC2 SPAG7 ZNHIT3
